Set: BRD-A24396574_celastrol_BT20_24_h_3.33_um
Species: Homo sapiens
Database: Harmonizome dataset LINCS L1000 CMAP Signatures of Differentially Expressed Genes for Small Molecules
Set type: small molecule perturbation
Association: gene-small molecule associations by differential expression of gene following small molecule perturbation
Measurement: gene expression by L1000 assay

Increased expression (124):
- 1060P11.3
- ACAA2 (acetyl-CoA acyltransferase 2)
- ACKR3 (atypical chemokine receptor 3)
- ACSS3 (acyl-CoA synthetase short chain family member 3)
- ALG13 (ALG13 UDP-N-acetylglucosaminyltransferase subunit)
- ANK3 (ankyrin 3)
- ARG1 (arginase 1)
- ASPN (asporin)
- ATF3 (activating transcription factor 3)
- AZGP1 (alpha-2-glycoprotein 1, zinc-binding)
- BAG3 (BAG cochaperone 3)
- BCL2A1 (BCL2 related protein A1)
- BHLHE40 (basic helix-loop-helix family member e40)
- BTG2 (BTG anti-proliferation factor 2)
- BTG3 (BTG anti-proliferation factor 3)
- C5AR1 (complement C5a receptor 1)
- CCL20 (C-C motif chemokine ligand 20)
- CCN2 (cellular communication network factor 2)
- CDKN1A (cyclin dependent kinase inhibitor 1A)
- CHI3L1 (chitinase 3 like 1)
- COL15A1 (collagen type XV alpha 1 chain)
- CPE (carboxypeptidase E)
- CSRP2 (cysteine and glycine rich protein 2)
- CXCL8 (C-X-C motif chemokine ligand 8)
- DDIT3 (DNA damage inducible transcript 3)
- DDIT4 (DNA damage inducible transcript 4)
- DNAJB1 (DnaJ heat shock protein family (Hsp40) member B1)
- DUSP1 (dual specificity phosphatase 1)
- DUSP2 (dual specificity phosphatase 2)
- ECHDC2 (enoyl-CoA hydratase domain containing 2)
- EGR1 (early growth response 1)
- EGR3 (early growth response 3)
- ELANE (elastase, neutrophil expressed)
- F13A1 (coagulation factor XIII A chain)
- FABP5 (fatty acid binding protein 5)
- FILIP1L (filamin A interacting protein 1 like)
- FOS (Fos proto-oncogene, AP-1 transcription factor subunit)
- FOSL1 (FOS like 1, AP-1 transcription factor subunit)
- FOSL2 (FOS like 2, AP-1 transcription factor subunit)
- G0S2 (G0/G1 switch 2)
- GAB2 (GRB2 associated binding protein 2)
- GABPB1 (GA binding protein transcription factor subunit beta 1)
- GADD45A (growth arrest and DNA damage inducible alpha)
- GADD45B (growth arrest and DNA damage inducible beta)
- GALNT6 (polypeptide N-acetylgalactosaminyltransferase 6)
- GLRX (glutaredoxin)
- GLUL (glutamate-ammonia ligase)
- GOLT1B (golgi transport 1B)
- GPNMB (glycoprotein nmb)
- GPRASP1 (G protein-coupled receptor associated sorting protein 1)
- HBEGF (heparin binding EGF like growth factor)
- HES1 (hes family bHLH transcription factor 1)
- HMOX1 (heme oxygenase 1)
- HSPA1A (heat shock protein family A (Hsp70) member 1A)
- HSPA6 (heat shock protein family A (Hsp70) member 6)
- ID2 (inhibitor of DNA binding 2)
- IER5 (immediate early response 5)
- IFRD1 (interferon related developmental regulator 1)
- IFRD2 (interferon related developmental regulator 2)
- IL6 (interleukin 6)
- ISG20 (interferon stimulated exonuclease gene 20)
- JMJD6 (jumonji domain containing 6, arginine demethylase and lysine hydroxylase)
- JUNB (JunB proto-oncogene, AP-1 transcription factor subunit)
- KLF10 (KLF transcription factor 10)
- KLF2 (KLF transcription factor 2)
- KLF4 (KLF transcription factor 4)
- LDLR (low density lipoprotein receptor)
- LIN7A (lin-7 cell polarity scaffold A)
- LYZ (lysozyme)
- MAFB (MAF bZIP transcription factor B)
- MAFF (MAF bZIP transcription factor F)
- MAP2 (microtubule associated protein 2)
- MIR22HG (MIR22 host gene)
- MS4A3 (membrane spanning 4-domains A3)
- MT1E (metallothionein 1E)
- MT1F (metallothionein 1F)
- MT1G (metallothionein 1G)
- MT1H (metallothionein 1H)
- MT1HL1 (metallothionein 1H like 1)
- MT1M (metallothionein 1M)
- MT1X (metallothionein 1X)
- MYC (MYC proto-oncogene, bHLH transcription factor)
- NR4A1 (nuclear receptor subfamily 4 group A member 1)
- NR4A2 (nuclear receptor subfamily 4 group A member 2)
- OASL (2'-5'-oligoadenylate synthetase like)
- PEG3 (paternally expressed 3)
- PLAUR (plasminogen activator, urokinase receptor)
- PMAIP1 (phorbol-12-myristate-13-acetate-induced protein 1)
- PPBP (pro-platelet basic protein)
- PPP1R15A (protein phosphatase 1 regulatory subunit 15A)
- PTP4A1 (protein tyrosine phosphatase 4A1)
- RANBP9 (RAN binding protein 9)
- RBP1 (retinol binding protein 1)
- RGCC (regulator of cell cycle)
- RGS16 (regulator of G protein signaling 16)
- RGS2 (regulator of G protein signaling 2)
- RHOB (ras homolog family member B)
- RORA (RAR related orphan receptor A)
- S100P (S100 calcium binding protein P)
- SAMSN1 (SAM domain, SH3 domain and nuclear localization signals 1)
- SERPINB2 (serpin family B member 2)
- SERPINF1 (serpin family F member 1)
- SFN (stratifin)
- SLC2A3 (solute carrier family 2 member 3)
- SLC35G2 (solute carrier family 35 member G2)
- SLCO4A1 (solute carrier organic anion transporter family member 4A1)
- SOD2 (superoxide dismutase 2)
- SPARCL1 (SPARC like 1)
- SPRY1 (sprouty RTK signaling antagonist 1)
- SPRY2 (sprouty RTK signaling antagonist 2)
- STXBP6 (syntaxin binding protein 6)
- TFPI (tissue factor pathway inhibitor)
- TGIF1 (TGFB induced factor homeobox 1)
- THBS4 (thrombospondin 4)
- TIMP3 (TIMP metallopeptidase inhibitor 3)
- TPBG (trophoblast glycoprotein)
- TPSAB1 (tryptase alpha/beta 1)
- TPSB2 (tryptase beta 2)
- TYROBP (transmembrane immune signaling adaptor TYROBP)
- VAMP2 (vesicle associated membrane protein 2)
- VEGFA (vascular endothelial growth factor A)
- VWF (von Willebrand factor)
- XIST (X inactive specific transcript)
- ZFP36 (ZFP36 zinc finger CCCH-type)

Decreased expression (76):
ABL1, ADAM10, ADGRG6, ADO, AKR1B1, ALCAM, ARHGAP29, ARL6IP5, ARNT2, ASPM, ATMIN, ATP10D, B4GALT5, BICC1, BIRC5, BTN3A2, C2CD2, CDC25B, CDH1, CDK19, CENPA, CENPF, COG4, CYBA, CYP1B1,
DAG1, DAPK1, DHCR24, ERBB2, ERMP1, FGFR2, GNPTAB, GSTP1, IGFBP2, ITGA3, JCHAIN, KAZN, KIF20A, KRT7, LAPTM4B, LBR, LGALS1, LRBA, LY6E, LY75, MALL, MBNL2, MLEC, MMP7, MYBL1,
NEK2, NNMT, NOTCH2, NPY1R, NRIP1, NUCKS1, OPN3, P3H2, PGAM1, PHKB, PIK3R1, PRKCZ, PUF60, RARRES1, RPN1, RRP1B, SUV39H1, TBL1X, TBL1XR1, TGM2, TNS1, TOP2A, UCHL1, VIM, WFS1,
ZNF185
